Organism: Mus musculus (genes given as human orthologs)
Source: ChEA3 benchmark signatures
Content: genes that go down after a single transcription factor is knocked out, knocked down or overexpressed (GEO study)

Genes (226):
AADAC ACOX2 ADGRG2 ADGRG6 AFAP1L1 AIM2 ALCAM ALDH3A1 ANKRD52 ANXA13 ARG1 ARHGAP44 ARTN ASPA B4GALNT4 B4GALT6 BASP1 BFSP1 BHLHE22 BORA C3 CADM4 CALCB CALHM6 CASP12
CASP3 CBX6 CCL2 CCL20 CCND2 CD74 CDC42EP2 CDCA7L CDKN2A CEACAM1 CERS4 CH25H CLCA1 CLCA2 CLDN7 CLSTN2 CLU CNKSR3 CRISP1 CSF2 CSF3 CSN1S1 CSRP2 CTSZ CXCL2
CXCL3 CXCL5 CYBA CYP26B1 DHX16 DLX1 DMRTA2 DOCK11 DYNAP ECM1 EID2 EIF2S1 ELOVL3 EMB EMP1 ENPP1 EPHA7 EPHB1 EVA1A EVL F3 FA2H FABP4 FABP7 FAM81A
FAR2 FBLN7 FBXO32 FGD5 FLRT1 FST FUOM GADL1 GALNT18 GC GJB3 GJB4 GLUL GPLD1 GPRASP3 GRIA3 GRIK1 GUCA2A H19 HAS2 HOXA9 HS6ST2 HYI ID4 IGF2BP2
IGFBP3 IL10 IL13RA2 IL1A IL1R2 IL2RG INHBA IRX1 IRX4 ITGB8 KRT12 KRT13 KRT15 KRT18 KRT79 LCN2 LEMD1 LMNTD1 LPAR3 LPAR6 LPL LTBP2 LTF LYRM4 MAB21L3
MAL MAOB MGLL MMP9 MNDA MYB MYEF2 MYH1 NCAPG2 NEIL3 NOTUM NOXO1 NPPC NRN1 NUAK1 OLR1 ORM1 PAOX PARM1 PCBD1 PDE3B PDGFC PGLYRP1 PHGDH PIWIL2
PKIG PLAUR PLCH1 PLSCR1 PPBP PPM1H PPP1R14A PPP1R14C PRKAR2B PRKD1 PROM1 PRSS23 PTGER2 PTHLH PYHIN1 RAD51B RAI14 RAMP2 RBP1 RERG RFLNB RGS10 RHOC RNF125 ROR2
RPL17 SAMSN1 SBNO2 SCHIP1 SCPEP1 SELENBP1 SELP SERHL SERPINA9 SERPINB7 SERPINB9 SERPINE2 SERTAD4 SGO2 SH3BP2 SLC16A12 SLC16A7 SLC1A1 SLC26A4 SLC27A3 SLC35F3 SLC38A1 SLC39A4 SLC47A1 SLC7A8
SLIT2 SOSTDC1 SOX11 SOX2 SPINK4 SPRR3 STIL STING1 STMN2 STRA6 TEX15 TFPI2 TGFB3 TK1 TMEM176A TMEM176B TMEM178A TNFAIP2 TNS3 TRIM47 UOX VNN1 WFDC2 WNT16 WNT3
XIST

Experiment: SOX2 KO MOUSE GSE55738 CREEDSID GENE 2990 DOWN
